# LJP008 HA1E 24H-belinostat-1.11

Organism: Homo sapiens
Source: Enrichr library LINCS L1000 Chem Pert
Set type: genes differentially expressed after treatment with a drug or compound
Resource: https://clue.io/

Up-regulated or higher (157):
CD163, CA2, VWA5A, LRRFIP1, RGS2, FOXO4, SELENOP, ENO2, PMEPA1, SULT1A1, MXI1, H2AC6, MKNK2, SLC30A1, IRS1, CHMP1B, BTG1, EDNRB, INHBB, PRKAR2B, AKR1B10, CEBPB, KYNU, NFIB, FRZB,
PLAAT3, EFNB2, MAPT, SGPP1, OSR2, APP, CDA, LPCAT1, TIPARP, ACKR3, NME7, TOB1, ABCB1, AKR1C3, CPD, HOXA10, HS2ST1, CELF1, MTUS1, ABHD4, NR2F2, TUBB2B, PEG10, POLD4, EYA1,
SRD5A1, EPHX1, NRIP1, WBP1L, ADAMTS5, CD14, POLR1D, ZFP36L1, CCDC85B, MMD, FYN, ITM2A, IL13RA2, RNF167, TSPAN13, PROM1, EGLN3, ZNF331, AKR1C1, LIPA, SLC1A1, BRD4, CCNG2, PLIN2, SKAP2,
STOM, AREG, GULP1, ADCY9, SOX9, RTN2, TPD52L1, NRGN, RPS21, TFPI, PELO, EIF5B, TUBB2A, ABCC3, AKR1C2, TKT, AP2B1, MARCKSL1, REEP1, LTBP1, RNASE6, CALCA, IDS, MAPRE2, VAT1,
AKAP12, PRAF2, LEPROTL1, DHRS7, KCTD12, TXNRD1, PEG3, IGFBP3, PLS1, PRR7, MYO1B, RCOR1, FKBP1B, GPRC5A, G6PD, RAB5C, H2BC12, DCPH1, PTGER4, GLRX, CDC42, ENPP1, H1-2, NOTCH2, HEBP1,
MLLT3, SNX10, PRDX2, RB1CC1, TCTA, SLC2A3, ADGRG2, SPIB, CRABP1, SLC38A1, RNMT, EFHD1, GRK5, JARID2, METRN, HOXA5, WFS1, SPINK2, EEF1A2, CHST15, CAMK2N1, F12, NCAM1, ABCG2, SEPHS2,
HILPDA, AHNAK2, UCP2, EDNRA, SNHG14, LBH, NFIL3

Down-regulated or lower (129):
ACSL1, ADI1, AGA, ALOX5, ANPEP, ANXA1, AOC1, APOBEC3B, ASNS, AUTS2, BHLHE41, C6orf62, C7, CALML4, CBR3, CCL2, CD58, CEP15, CKAP4, COL1A1, COL1A2, COL5A2, COL6A2, COMT, COPS7A,
CRELD2, CRYAB, CST3, CST7, CTSO, CXCL10, CXCL11, CYTH1, CYTL1, DCTD, DDHD2, DDX3Y, DKK1, DMTF1, ECM1, ECT2, EFS, EGF, EIF1AY, ERAP2, FABP5, FBN1, FGFR3, FIS1, FKBP11,
FOXM1, GALNT12, GAS6, GBE1, GOLGA8A, GRB10, GSAP, HACD1, HBB, HCAR3, HDDC2, HERC6, HSPA2, ID4, IL1RN, ITGAE, ITGBL1, JCHAIN, KEAP1, KLK10, KLK11, KRIT1, KRT13, KRT17, KRT5,
LGALS3BP, LGR5, LOX, LOXL1, LRRC41, MAFF, MARCKS, MFAP5, MICALL1, MOK, MSRA, MTHFD2, NFKBIA, NSMAF, OAS1, OAS2, OAS3, P4HTM, PDLIM1, PFKL, PGM1, PIGB, PLP2, PPFIBP2, PPIB,
PPIF, PSMB8, PTX3, PVALB, RCN1, RGS4, RNH1, RTP4, S100A2, SELE, SERPINA1, SLPI, SOX17, SPAG7, SPR, SUV39H1, TARBP1, TGFB1I1, THBS1, TIMELESS, TM4SF1, TNFAIP2, TP63, TRIM29, TSPAN1,
TSPO, XAF1, XBP1, ZMYND11
